BRD-K58479490_-666_A375_6.0_h_10.0_um
Homo sapiens, Harmonizome dataset LINCS L1000 CMAP Signatures of Differentially Expressed Genes for Small Molecules

Set type: small molecule perturbation
Association: gene-small molecule associations by differential expression of gene following small molecule perturbation
Measurement: gene expression by L1000 assay

Increased expression (6):
VTCN1, DDIT4, INSIG1, IER3, AMIGO2, FABP4

Decreased expression (5):
HES1, SELENOP, BACE2, TNC, HOXA5
